Set: Hoxc4 Hoxc6 Binding Sites GSE129951 1
Species: Homo sapiens
Database: Enrichr library RNAseq Automatic GEO Signatures Human
Study: GSE129951
Set type: genes differentially expressed between conditions of a GEO RNA-seq study

Up-regulated or higher (250):
FANK1, TJP3, NMRK1, NEU1, TRAPPC14, AASS, PIP5K1C, HMGB3P22, HBP1, CAB39L, ACADVL, BIK, ACE, CRK, LYPLA2, PTPRK, AEBP1, MVP, TMEM191C, SLC30A4, ATOSA, PPIC, MCCC1, TANK, QSOX1,
PLXNA2, NECAP1, RPUSD3, RHOC, MTND4P24, INTS15, CYB5R3, UACA, SIDT2, FUCA1, APBA3, SIRT5, CALCOCO1, GTF2E1, MANBA, AIFM2, SLC9A7, CEMIP2, ARSA, HDAC10, SI, STAP2, EMP1, LYRM9, TM7SF2,
STAT3, BSCL2, SNCG, NR2F1, PLCD3, ATOSB, ENC1, OTOP3, VTN, GPR137C, RNF38, MAGED1, PBXIP1, HMGA1P1, MAN2B1, STXBP2, CDS2, SSX2B, SESN1, SHC2, FBXW7, ITGA3, TMEM131L, RIC1, SERPINI1,
SLC35D2, PTPN6, CSNK1E, PLPP5, SQOR, VAT1, CYP4F35P, CC2D1B, DCT, HADHB, NLRX1, RP11-392E22.9, MTHFR, CPEB2, MAP1A, RUSF1, PGPEP1, BICDL2, LDHD, TRIB1, CREBRF, HID1, FLVCR2, XPR1, SAMD4A,
LMLN, ELL, PSME4, SATB1, CPEB3, GPRASP2, DDIT4L, RHOB, NUDT17, GNPTAB, DOCK4, SSX2, ARMCX5, GSTA4, MID2, SLIT2, ATP6V1A, MARCHF2, BLCAP, KIF21A, NET1, PGM2L1, WDR91, MYL6, ESRP2,
NDUFB4, RBM11, CAV1, TJP2, UTRN, RTN4, XKR8, FRMD4B, MOV10, SEZ6L2, DENND11, IKZF2, RP11-166B2.1, HGSNAT, ITPR2, ISG20, ABHD11, TADA2B, SCGN, CBX6, RMDN3, ARL2BP, ABHD15, TSPAN1, SLC40A1,
FAM231D, ZNF513, NACC2, MYOF, PCED1B, BCL9L, NPIPA7, CASTOR1, ATP10D, LPCAT3, TMBIM1, MGRN1, PITPNM2, FBXO10, ANKRD52, ZNF433, TSPYL2, ARID3A, PARS2, LAMC1, CGN, CTB-63M22.1, PPP2R2B, RHOBTB1, PPM1K,
SOX5, MINDY1, RNF34, PEX11B, GNS, CYTH1, ACOX1, AGO4, NCEH1, SNX12, NEK11, PITHD1, DDX52, BBS10, CDC42BPG, SLC9A8, DSP, SPATA2, MNT, GC, PLA2G4A, TPPP3, HMGA1, RHPN2, BX004987.1,
PSKH1, ERBB3, DTX2, REEP1, TGFA, PLA2G4F, GOLGA8N, FAM234B, JARID2, HTT, SEPTIN8, ACER2, KDM5B, IFI35, SEC23A, SUOX, AHI1, CCNE2, RASA2, TOM1, TAGLN, ARHGAP20, HEY1, PRR13P5, LAMB1,
VPS25, CHRNE, CDK8, DCAF5, SYNJ1, PGM2, ZNF79, EFR3A, PTGES, STX4, TEC, NUMB, GPR75, AGAP9, FAM111A, BAZ2A, ANKMY2, KIF5C, SLC25A23, TUSC2, TMEM25, LLGL2, PAM, HIP1R, TCP11L2

Down-regulated or lower (250):
ABCB10, ACVR2B, ADGRG6, AHCYL1, ANKRD13B, APH1B, ARHGAP11A, ARNT2, ASIC1, ASNS, ATCAY, AURKA, BARD1, BCAT1, BCL2, BCL2L2, BIRC5, BLZF1, BORA, BRCA1, BRI3BP, BUB1B, BUB3, C2CD2, C4orf46,
C8orf33, CAMKV, CBX5, CCDC163, CCND1, CCNE1, CDC25C, CDC45, CDC6, CDC7, CDCA5, CDCA7, CDCA8, CDYL2, CENPL, CENPN, CENPO, CENPS, CENPU, CFAP20, CHAF1A, CHMP7, CHN1, CHRM4, CIT,
CKAP2L, CKAP5, CLIP2, CLSTN2, CMAS, CMC2, CNOT9, CROT, CTPS1, CUX1, CYP51A1, DAXX, DBF4, DCAF11, DEPDC1, DHFR, DHX8, DMGDH, DNAJC9, DOK3, DPYSL2, DTL, E2F8, EDEM1, EEIG1,
ELAVL1, ELOVL5, ELOVL6, EPB41L1, EXO1, EXOSC9, FIGNL1, FOXM1, GASK1B, GINS1, GINS2, GINS3, GINS4, GLDC, GLT8D1, GPR158, GTSE1, HASPIN, HIP1, HIRA, HJURP, HMGB3, HNF4A, HNRNPUL2, HOXC4,
IDI1, IGF2, IGFBP1, INCENP, INSIG1, IREB2, ITGA2, JDP2, KCMF1, KCTD15, KCTD17, KIF13B, KIF18B, KIF20A, KIF23, KIF4A, KIFC1, KLHL2, LGI2, LIN52, LRP12, MCM10, MCM2, MCM4, MCM5,
MCUR1, MED12L, MEIOC, MFAP3, MFHAS1, MIEF1, MMACHC, MRPL17, MTFR2, MTHFD1L, MTHFD2, MYBL1, MYBL2, MYO19, NAA20, NCAPD3, NCAPG, NCAPH, NDC80, NDE1, NEK2, NEMP1, NEURL1B, NID1, NIPSNAP2,
NSD2, NUDT21, NUF2, NUSAP1, OAS3, ODC1, ORC1, ORMDL1, PARP2, PAXIP1, PCNA, PCNT, PDIA6, PI4K2A, PIANP, PKNOX1, PLK1, PLK4, PMEPA1, PNMA2, POGLUT3, POLA2, POLR2D, PPP1R16B, PRC1,
PROSER3, PRR11, PRR14L, PRXL2A, PSAT1, PSMC3IP, RAB34, RAD1, RAD18, RAD21, RAD51, RASSF3, RASSF5, RBBP8, RBFOX2, RBM8A, RFC1, RFC3, RFLNB, RFWD3, RIBC2, RNPS1, RP11-382A20.3, RPP14, RRAGC,
RRM2, RUMY2, SACK1D, SBK1, SEPTIN3, SESTD1, SET, SF3A3, SGCB, SGO1, SKP2, SLBP, SLC1A1, SLC35A5, SLC36A1, SLC39A14, SLC43A3, SPDL1, SPSB4, SRSF6, STC2, STEAP1, STIL, SUN1, TBC1D31,
TBC1D5, TCOF1, TFDP1, TGFBRAP1, THAP12, TICRR, TIPIN, TMEM237, TMEM97, TNPO3, TOR1A, TPX2, TRIP13, TUBGCP3, UBA2, UBQLN4, UBR7, UHRF1, VDAC2, VRK1, XRCC2, ZBTB2, ZBTB41, ZC3HAV1L, ZDHHC13
